Gene list: LJP006 HS578T 3H-AZD-8055-0.37
Species: Homo sapiens
Database: Enrichr library LINCS L1000 Chem Pert
Set type: genes differentially expressed after treatment with a drug or compound
Resource: https://clue.io/

Up-regulated or higher (35):
ABHD4, ALDH3A2, ARID5B, ARL4C, BCL6, BTN3A2, CBLB, CCNG2, CEBPD, CHI3L1, CITED2, DUSP6, EGFR, FZD7, GATAD1, GEM, GRWD1, HBP1, KANK1, KRT14, KRT15, KRT17, MDFIC, MYC, NPR3,
NRIP1, PTN, SFRP1, SOX4, SOX9, SULT1C2, TFPI, TM4SF1, TXNIP, ZBTB38

Down-regulated or lower (46):
MDK, NAT1, HBB, CETN2, HIGD1A, LAMP5, DDIT4, MFAP5, EGLN3, MARS1, CRIP2, LYZ, ESRP1, CD93, DACH1, PPP3CA, FGFR3, HSPA1A, RRS1, CRIP1, ZNF423, HSPA2, PRPF4, PGK1, SST,
MAT2A, IL13RA2, PSAT1, CHGB, MYH11, SLC39A4, TMEM47, ACTA2, MTF2, THBS1, FABP6, STMN2, TXNDC9, GNAS, TCTN1, DCN, PSMA6, COMP, ASS1, ARF4, ASRGL1
